Organism: Homo sapiens
Source: Harmonizome dataset NIBR DRUG-seq U2OS MoA Box Gene Expression Profiles
Set type: drug perturbation
Association: gene-drug perturbation associations by differential expression of gene following drug perturbation
Measurement: gene expression by RNA-seq

Increased expression (35):
HSP90AB1 PPDPF DTYMK CCNI TMEM151B SNRPB BUD31 MYL6 PPP1R35 PLK5 ARHGEF39 GAPDH VAPA COPZ1 PGP HSPB1 MRPL14 TAGLN NDUFAF8 EIF6 RPS10-NUDT3 GPS1 BOP1 OST4 RPL18
PKMYT1 PRKCB ZNF740 LGALS1 TUBB2A RPS9 GAMT PPP4C GADD45GIP1 STX10

Decreased expression (81):
- MXI1 (MAX interactor 1, dimerization protein)
- CMTM8 (CKLF like MARVEL transmembrane domain containing 8)
- TMEM245 (transmembrane protein 245)
- LRRC37B (leucine rich repeat containing 37B)
- TMEM33 (transmembrane protein 33)
- COQ10B (coenzyme Q10B)
- TBC1D7 (TBC1 domain family member 7)
- BBS4 (Bardet-Biedl syndrome 4)
- MAGEF1 (MAGE family member F1)
- RFC5 (replication factor C subunit 5)
- VPS4B (vacuolar protein sorting 4 homolog B)
- ZNF7 (zinc finger protein 7)
- RAP1B (RAP1B, member of RAS oncogene family)
- NFKBIA (NFKB inhibitor alpha)
- RAD51D (RAD51 paralog D)
- ERCC8 (ERCC excision repair 8, CSA ubiquitin ligase complex subunit)
- TMEM69 (transmembrane protein 69)
- GSDME (gasdermin E)
- AOX1 (aldehyde oxidase 1)
- ENAH (ENAH actin regulator)
- GTPBP4 (GTP binding protein 4)
- SRSF4 (serine and arginine rich splicing factor 4)
- PHF14 (PHD finger protein 14)
- GNAS (GNAS complex locus)
- CAV1 (caveolin 1)
- IGFBP5 (insulin like growth factor binding protein 5)
- SPARC (secreted protein acidic and cysteine rich)
- MTMR10 (myotubularin related protein 10)
- RPS12 (ribosomal protein S12)
- ANKRD40 (ankyrin repeat domain 40)
- CCDC6 (coiled-coil domain containing 6)
- TARDBP (TAR DNA binding protein)
- PCLO (piccolo presynaptic cytomatrix protein)
- POLD4 (DNA polymerase delta 4, accessory subunit)
- TPT1 (tumor protein, translationally-controlled 1)
- HIBADH (3-hydroxyisobutyrate dehydrogenase)
- TELO2 (telomere maintenance 2)
- GABPB1 (GA binding protein transcription factor subunit beta 1)
- DBF4 (DBF4-CDC7 kinase regulatory subunit)
- BAG2 (BAG cochaperone 2)
- DDIAS (DNA damage induced apoptosis suppressor)
- HYLS1 (HYLS1 centriolar and ciliogenesis associated)
- WDR77 (WD repeat domain 77)
- PDGFRL (platelet derived growth factor receptor like)
- ZNF281 (zinc finger protein 281)
- RPSA (ribosomal protein SA)
- NCBP1 (nuclear cap binding protein subunit 1)
- ZNF561 (zinc finger protein 561)
- OXCT1 (3-oxoacid CoA-transferase 1)
- DCBLD2 (discoidin, CUB and LCCL domain containing 2)
- SLC35A5 (solute carrier family 35 member A5)
- RIMKLB (ribosomal modification protein rimK like family member B)
- CDKN1B (cyclin dependent kinase inhibitor 1B)
- KLHL12 (kelch like family member 12)
- JPT1 (Jupiter microtubule associated homolog 1)
- CIAO2A (cytosolic iron-sulfur assembly component 2A)
- NIFK (nucleolar protein interacting with the FHA domain of MKI67)
- SRSF9 (serine and arginine rich splicing factor 9)
- CDC42EP3 (CDC42 effector protein 3)
- SEC24D (SEC24 homolog D, COPII component)
- MASTL (microtubule associated serine/threonine kinase like)
- ZNF830 (zinc finger protein 830)
- AKT3 (AKT serine/threonine kinase 3)
- COX5A (cytochrome c oxidase subunit 5A)
- GTF3A (general transcription factor IIIA)
- UBE2Q2 (ubiquitin conjugating enzyme E2 Q2)
- RNF149 (ring finger protein 149)
- ZNF549 (zinc finger protein 549)
- TRAPPC3 (trafficking protein particle complex subunit 3)
- HBS1L (HBS1 like translational GTPase)
- NMRK1 (nicotinamide riboside kinase 1)
- NAPG (NSF attachment protein gamma)
- ZFR (zinc finger RNA binding protein)
- RHOA (ras homolog family member A)
- PNN (pinin, desmosome associated protein)
- ATP6AP2 (ATPase H+ transporting accessory protein 2)
- PHF23 (PHD finger protein 23)
- KDM4B (lysine demethylase 4B)
- SMCR8 (SMCR8-C9orf72 complex subunit)
- RMND5A (required for meiotic nuclear division 5 homolog A)
- DHRS2 (dehydrogenase/reductase 2)

Set: CA-68-TC79_0.01uM
Dose=0.01uM, Quinidine, P-Glycoprotein (MDR-1) Inhibitors;Sodium channel inhibitor targeting CYP2D6, CYP3A4, ABCB1, SCN1A, SCN2A (Novartis, 441074)
Link: https://pubchem.ncbi.nlm.nih.gov/compound/441074
